Gene set: NR2F6 knockdown 96h MCF7
Species: Homo sapiens
Database: Enrichr library L1000 Kinase and GPCR Perturbations
Set type: genes differentially expressed after knockdown, knockout, mutation or overexpression of the named gene
Resource: https://clue.io/

Up-regulated or higher (300):
AAK1 ABTB2 ACHE ACKR2 ADAM17 ADAMTSL2 ADCY9 ADGRF1 ADRA1A ADRA1D AFF2 AGFG1 AGRN AMELX AMOT ANTXR1 ARHGEF15 ARHGEF16 ARHGEF5 ARID5A ASIC3 ATP1B4 ATP2C2 ATXN8OS AZGP1P1
BMP8A BMP8B BZW2 CACNA1E CARD10 CASP5 CASR CATSPERZ CCDC82 CDH7 CDON CDX4 CELSR1 CERNA1 CHRND CKB CNDP2 CNOT2 COX4I1 COX5B CPNE7 CPS1-IT1 CROCC CSF2 CSNK1E
CSRP3 CTIF CYB561 CYP2R1 DCLRE1C DFFB DIO3 DISC1 DLG1 DLK2 DLX4 DNM1 DOP1B DPF3 DRD3 DRD4 EEF1G EFCC1 EFNA2 EFR3B EPN3 EPO ERICH1 EVX1 EXTL1
FAM186A FAM224A FBXO42 FBXW4P1 FCGR1A FCN2 FFAR3 FGF23 FLJ13224 FN3K FNDC8 FOXC2 FOXD2 FOXE3 FSCN2 FTL FZD5 GNAT1 GNGT1 GP6 GPC1 GPR68 GRHPR GTPBP1 GUCY1B2
GUCY2F H1-1 H1-3 H1-5 H2AC16 H2AC4 H2BC17 H2BC5 H3C1 H4C1 H4C13 H4C2 H4C6 HAPLN2 HBB HCN4 HCRT HES2 HMHB1 HRC HS3ST3B1 HSPA12A ICOSLG IFNA6 IGH
IL19 IL1A IL36G INF2 INPP5J INSL6 ITGB1 ITSN2 JAK3 KCNC4 KCNJ3 KDM4A KDM8 KEAP1 KIF25-AS1 KIFC3 KIR3DX1 KNL1 KRAS KRT84 LATS1 LDB3 LFNG LILRP2 LMBR1L
LMTK1 LOC100127886 LOC100505960 LPA LTBP4 MAGIX MAP2K7 MEGF6 MIP MLLT10 MMP15 MOCS1 MTAP MTNR1A MTUS2 MUC7 MUSK MYH6 MYLK3 MYO15B MYO3A MYOZ1 NCKIPSD NEB NFATC4
NFE2L2 NGLY1 NLGN3 NOS1 NOVA2 NPHP1 NPHP4 NPHS1 NRIP2 NRXN2 OBSCN OGFR OSGIN2 OVOL1 PAK6 PBRM1 PCDH12 PCDHA6 PCDHGA11 PCSK6 PDE4C PDGFB PDIA2 PGAM2 PHF20
PHLDB1 PICK1 PLA2R1 PLEKHA6 PLEKHA8P1 PLEKHG6 PLEKHM2 PLPP1 POU3F3 PPFIA3 PPP1R3A PPP2R5E PPP4R4 PRDM13 PRG4 PRKCG PRKG2 PRO2964 PRR14L PRX PSG1 PSG3 PSMD2 PTCH2 PTPRJ
PTPRU PURG RAB35 RAB6A RAD21L1 RARS2 RASGRP2 RASSF7 RCVRN RFX1 RGS6 RHBDL1 RHOBTB2 RIMS1 RPL10 RPL22 RPL35A RPS13 RPS3 RUNX2 RYR2 SBF1 SCARB1 SCN1B SDF4
SFRP5 SH2D3C SH3PXD2A SHANK1 SHH SLC15A1 SLC25A42 SLC4A10 SMG6 SNTA1 SNX6 SQSTM1 SRC SRD5A3 SSX5 SYCE1L SYF2 SYN3 SYNPO2L TACR3 TBC1D2B TBX1 TBX5 TEX28 TEX41
THRA TM9SF3 TMC7 TNIP3 TRDMT1 TRPC2 TRPC3 TRPC4AP TRPC7 TYRO3 UBE3A UCP3 USP46 VENTXP1 WBP4 WNT6 ZBTB48 ZC3H7B ZNF273 ZNF286A ZNF33B ZNF343 ZNF355P ZNF695 ZNF80

Down-regulated or lower (300):
ARHGAP28, WDR62, RASSF8, KLHL18, BLZF1, GHRH, CHRNA6, FBXO21, ABCC9, GCNT4, ARMCX4, TLL2, CNTNAP3B, RAE1, RRH, PRPS1L1, OR5I1, BRD7P3, SPHK2, TPT1P8, PKDREJ, RPS2P45, KRT3, ADAM20, OR2J3,
CSNK1G1, MRPS2, C13ORF41, SLC35A1, BBS9, RPL24, BPY2, C3orf36, PAPPA2, NR6A1, HCG4B, RFX3, TDRKH, MBD2, NDUFB7, IFNA7, ZKSCAN3, TRHR, ZNF197, TTTY2, XIST, TSNAXIP1, TBP, KIR2DS3, CRYBA4,
PCDHB6, OR7E24, RBFA, LCOR, DGCR5, DELEC1, CCDC7, DSTYK, TMEM209, TIGD6, SMIM2, KXD1, QTMAN, NAG18, B4GALT7, XIAP, PLAA, FBXO22, HLA-DRB4, AAAS, KIR2DL1, KCNAB3, ZSCAN5A, SIRT3, DRD5,
ADAM29, ASIC2, TAF7L, ZNF345, PDE6A, HPS6, EPM2A, GARNL3, HEMK2, KRTAP2-4, LOC100131532, ZIM2, PARP2, GRIP2, ABCD4, THRB, PLSCR2, POLR3F, RPGRIP1, KIR2DS4, CD5, AGRP, KLF12, RORB, SMR3A,
ARHGEF38, EPHA1, PIK3R4, SLC9A3, PART1, ASMT, GPATCH4, GFM1, OR1F1, CD101, TACR1, PRAMEF11, MKRN3, ZNF507, SP3P, TBL3, MBD1, ANGEL1, ELAC1, MYO15A, RGSL1, NHLH1, NMBR, SLC9A5, RPE65,
ABL2, CCDC15, ZNF473, ZNF696, KRT35, PAPOLB, DLGAP1, NUP85, IMPG2, SLC39A9, PCDHGB6, PRKG1, PRO2012, POLG2, GPR50, PEX3, RPL13A, TTLL5, RGR, TRIP11, POLR2I, PKD1L1-AS1, ZNF550, AKAP3, EEF1B2,
ZNF41, GHRHR, ENOX2, BTD, TAS2R14, ZNF10, TUBGCP5, SETD4, VPS16, KCNA4, CRHR2, ZNF236, DCLK2, OCEL1, POT1, PRKAB2, ZSCAN32, TEX13A, SYNGR4, RPGRIP1L, MT4, PCDHB12, ALOX12P2, FSHR, PDE1C,
KRT19P2, CHRM2, CYLC1, AAR2, HCFC2, EEF1A2, C1orf105, NECTIN1, IL12A, TAAR2, ARMC8, TADA3, ADAMTS20, RPL29, STUB1, TRIM10, MAGEB4, FAM66D, ADAM5, EIF2B1, CMKLR1, ZFP64, KLK15, ZNF221, CCZ1,
ACTG1, ZNF23, KCNQ3, LOC100093698, ATP9B, CRYBB2P1, NUDT6, P2RX2, ETV3, STAM2, PRPF31, ZCCHC4, HECW1, ERCC8, SEMG2, MC5R, RPS6, USP22, LOC441601, NPAP1, LOC100130331, RDH8, RBP3, TRPM3, OR2W1,
DCAF13, IFNA14, ANP32CP, LOC100507284, PDHA2, BRAP, USH2A, MFN1, SPAM1, CEP41, SPACA1, ZNF571, VPS45, SIGLEC8, RECQL5, DHX57, LRP2BP, FLJ11710, APOL5, FAM182B, ZNF287, PDC, LARP7, IFNA5, ODAD2,
RBMY2FP, CASS4, PCDHA9, GPR75, NUP205, SPATA1, INTS14, ASIC1, MUS81, KCNMB2, RIMS2, EPHB1, PRRG3, HCFC1, GNRHR, BABAM1, CDH20, SMAD5-AS1, NOX3, KIAA0087, DLGAP2, QPCTL, NR2F6, KCNJ5, OTUD7B,
MRE11, KRT33A, LRRC41, ZNF471, CCT8L2, ZFR2, SUGP1, GOSR2, MGC2889, IFNA16, RNF17, HAUS5, SMCP, FMO6P, NCR1, ZNF79, CHD2, KCNH1, TBX19, RPS16, GAS8-AS1, ZNF235, LOC729799, ERG28, COQ3
